Organism: Homo sapiens
Source: CM4AI KOLF21J CRISPRi Gene Perturbation Atlas, Harmonizome

Up-regulated genes (189):
ARMCX5-GPRASP2, MARCOL, HUS1B, TMEM71, SYT12, PABPC1L2A, FOXA2, FAM13B, OAZ3, PCDHGA1, SLC16A8, SLC22A25, EGFLAM, ZC3H11D, CLPSL2, CACNG3, SLC4A1, CIMIP5, OR9Q1, CLPTM1, MBOAT4, DUSP26, RAET1E, ERLN, PLA2G2A,
GCOM1, SPN, C6orf163, SLC4A2, SH2B2, TPRX1, C22orf31, GYPE, S1PR1, KRTAP5-10, AMTN, CATIP, ASIC2, KCNA6, RIMOC1, CDH19, F10, LYNX1, ALPK2, PAICS, HKDC1, ARHGAP29, LIM2, KLK3, MPIG6B,
PAX5, CTAGE4, TUBA4B, KCNA5, SLC10A5, HTR5A, RGCC, OCM, KCNH5, IL34, ANKDD1A, CREG2, HPGDS, HLF, MAGED4, FETUB, PTGIR, MYO10, HGF, CLEC4D, YIPF7, C1orf105, UTP18, AMER2, UTS2R,
SAG, DIRAS2, XKR3, PCBP4, NXNL1, ZNF821, KIF13B, CA7, DCTN6, KNG1, CES4A, ACTR1A, OR2B6, GABRA4, CD177, LCNL1, PLCXD3, ANKRD30A, SERGEF, FDPS, SGPP2, B4GALNT2, SCPPPQ1, TMEM235, DUSP10,
AMER3, KLHL31, HPGD, SPOCD1, NUP42, VPREB3, NOTO, DMRT1, PRKAB1, MYL10, SVEP1, S100A14, CARD9, ARHGDIG, RNF151, SPDYE6, ATXN7L3B, GPR83, SEZ6L, C9, MAP3K7CL, MS4A12, ABHD15, OR1B1, RIIAD1,
LOC124902436, DNAJC5G, ZER1, MINDY4B, ASNS, POTEF, MYDGF, TNS4, SPINK1, EIF4E2, FOXI3, ZCCHC18, H2BC26, SLC9C2, GMNN, ARHGEF18, APOBEC3H, NMS, ADAMTSL5, LY96, CSTL1, OR2A12, C20orf202, EIF4E1B, CD38,
CD8B, IRAG2, RASD1, TMEM132D, CD27, CFAP65, HPD, NPIPB7, NT5C1B, ZFP28, GRWD1, REELD1, KHDC1L, LSS, MYOC, TMEM86A, CLEC4G, GRIN3B, USP50, CACNA2D4, PCDHB11, IFI6, POP4, SPATA25, SPG11,
BGN, ANKRD60, EIF4B, ALX4, CD28, MAPKBP1, GOLGA6D, SLC1A7, PCDHGA11, ETV2, PDF, REL, COLEC10, ACOT12

Silenced gene: HELZ
